Organism: Homo sapiens
Source: Enrichr library LINCS L1000 Chem Pert
Set type: genes differentially expressed after treatment with a drug or compound
Resource: https://clue.io/

Up-regulated or higher (19):
- ADRA1A (adrenoceptor alpha 1A)
- ALDOB (aldolase, fructose-bisphosphate B)
- BGN (biglycan)
- CNTN1 (contactin 1)
- CYP2W1 (cytochrome P450 family 2 subfamily W member 1)
- DMWD (DM1 locus, WD repeat containing)
- FAM149B1 (family with sequence similarity 149 member B1)
- FN1 (fibronectin 1)
- HOMER2 (homer scaffold protein 2)
- HSPH1 (heat shock protein family H (Hsp110) member 1)
- IGHM (immunoglobulin heavy constant mu)
- IL16 (interleukin 16)
- MELK (maternal embryonic leucine zipper kinase)
- NPM1 (nucleophosmin 1)
- PCCB (propionyl-CoA carboxylase subunit beta)
- PHGDH (phosphoglycerate dehydrogenase)
- PRB1 (proline rich protein BstNI subfamily 1)
- PTK2B (protein tyrosine kinase 2 beta)
- SMNDC1 (survival motor neuron domain containing 1)

Down-regulated or lower (10):
CAPN10 CDC14A CDC14B COPS8 DNAJC6 MAPKAPK2 NUS1P3 OAZ2 OTUB1 RECK

Set: CPC009 PC3 6H-BRD-K56593336-10.0
